# KYAT3

Organism: Homo sapiens
Source: CM4AI KOLF21J CRISPRi Gene Perturbation Atlas, Harmonizome

Up-regulated genes (221):
SH2D4B, KAT6B, NOTUM, SOST, NME9, SAA2, CETP, IL5RA, ANKS3, PCDHB11, LRRC55, GEMIN8, FAM246C, PCDHGB2, ATOH8, PLAAT4, KLHL41, SERPINA10, MYL4, PRSS36, HCRTR1, GALNT9, CNPY3, IRAK1, GGACT,
ARG1, KNG1, SLC39A12, UBXN10, RSPH14, NEURL3, P2RX2, CLEC14A, KCNE4, TSEN2, OSBPL1A, C11orf71, TEX53, SPINK13, PF4V1, GOLGA6A, TUNAR, CREBRF, C3orf22, MAN2C1, PIWIL3, LDHAL6A, RRAD, OTOS, CHRNA10,
CD79A, HBG2, CST7, CEBPE, FETUB, PPIH, ALPK2, SLC6A13, TEDDM1, SIGLEC11, ZAR1L, MMRN2, BDKRB2, PASD1, PHOSPHO1, SHISA3, MINDY2, OR7A17, PTH, DNAJC4, FNDC3B, ZNF721, STRIT1, VTCN1, CIB4,
GZMM, CALHM5, IL10RA, CPLX1, C22orf42, CLDN14, CHIT1, ASB12, ILDR2, ANXA11, PMP2, IFT122, OR1B1, AVP, TAAR6, TRPM5, DDN, SIGLEC16, HLA-DRB5, KLHL35, PPBP, SLC22A24, FOXN4, NMBR, TMPRSS13,
TGM7, HAND1, KRT3, AIPL1, KRT81, GPD1, GAD2, PLK3, TICRR, IRAG2, GPX2, ERVK3-1, TCIM, HES4, C1GALT1C1L, TMEM176B, GYPB, SMIM23, RNF144A, CFD, ARMS2, MMP3, CLRN2, SGCG, UGT1A1,
ABCA13, MAP3K1, FOXA2, CST1, OR2L2, SLC9B1, MCPH1, RGR, TXNDC2, GDF10, ZFR2, GCKR, PDE1A, PGRMC1, CA6, SPX, FAIM2, USP53, SYCP2, EXOC3L1, CLCF1, MS4A4E, KLLN, NYX, TNFSF8,
NDRG1, ZC3H18, GSTT4, OXGR1, GLT6D1, SLC26A4, NUPR1, LACC1, CHRD, GPR151, ART5, FHL5, ZNF556, TIGD3, AKR1B15, CGB7, CYYR1, KCNJ9, BHLHA15, NR4A3, SLC7A9, CSAG1, MFAP5, CTAGE9, IL17C,
ERVW-1, BTG4, DBF4B, PRAM1, BMX, MT1A, GNAT3, ANKRD2, TAS2R19, RBM44, ZGLP1, TRIML1, CIMIP7, NR2E1, PHF24, RAP1GAP, MSTO1, PHYHIPL, TSKS, SPPL2B, ZPBP, VPS51, NTRK2, KCNA7, PGPEP1L,
CACNG3, KCNA5, SAMD4A, PALLD, ZNF25, PCDHB10, GATA3, CBY2, GABRR3, SLC37A2, SUPT3H, ULBP1, DRICH1, SLC16A8, TMEM82, MINDY4B, MLXIPL, RIMBP2, TNFRSF9, C17orf114, S100A1
